Set: CPC008 PC3 24H-ncgc00184830-01-10.0
Species: Homo sapiens
Database: Enrichr library LINCS L1000 Chem Pert
Set type: genes differentially expressed after treatment with a drug or compound
Resource: https://clue.io/

Up-regulated or higher (121):
- MSX1 (msh homeobox 1)
- TAF1A (TATA-box binding protein associated factor, RNA polymerase I subunit A)
- TCP11L1 (t-complex 11 like 1)
- RBM6 (RNA binding motif protein 6)
- ITPR1 (inositol 1,4,5-trisphosphate receptor type 1)
- LAMC3 (laminin subunit gamma 3)
- LUM (lumican)
- KCNMA1 (potassium calcium-activated channel subfamily M alpha 1)
- DPYD (dihydropyrimidine dehydrogenase)
- PKLR (pyruvate kinase L/R)
- PNLIPRP1 (pancreatic lipase related protein 1)
- CA5BP1 (carbonic anhydrase 5B pseudogene 1)
- TBC1D9B (TBC1 domain family member 9B)
- APOE (apolipoprotein E)
- CDC14B (cell division cycle 14B)
- RAD50 (RAD50 double strand break repair protein)
- RAB3GAP2 (RAB3 GTPase activating non-catalytic protein subunit 2)
- THAP12 (THAP domain containing 12)
- APMAP (adipocyte plasma membrane associated protein)
- ZNF407 (zinc finger protein 407)
- KDM4A (lysine demethylase 4A)
- PRCP (prolylcarboxypeptidase)
- ATXN1 (ataxin 1)
- HLA-DQB1 (major histocompatibility complex, class II, DQ beta 1)
- C11orf71 (chromosome 11 open reading frame 71)
- P4HA2 (prolyl 4-hydroxylase subunit alpha 2)
- TMEM97 (transmembrane protein 97)
- GRM5 (glutamate metabotropic receptor 5)
- EI24 (EI24 autophagy associated transmembrane protein)
- ATXN2L (ataxin 2 like)
- PPWD1 (peptidylprolyl isomerase domain and WD repeat containing 1)
- CCND2 (cyclin D2)
- COLQ (collagen like tail subunit of asymmetric acetylcholinesterase)
- ITGB3BP (integrin subunit beta 3 binding protein)
- KAT8 (lysine acetyltransferase 8)
- FAM174C (family with sequence similarity 174 member C)
- LAMP2 (lysosome associated membrane protein 2)
- ITGA4 (integrin subunit alpha 4)
- PNP (purine nucleoside phosphorylase)
- DKFZP434A062 (uncharacterized LOC26102)
- LONP2 (lon peptidase 2, peroxisomal)
- CCDC30 (coiled-coil domain containing 30)
- ODR4 (odr-4 GPCR localization factor homolog)
- TWF2 (twinfilin actin binding protein 2)
- BCAT2 (branched chain amino acid transaminase 2)
- COPS7B (COP9 signalosome subunit 7B)
- EXOSC5 (exosome component 5)
- PLCB3 (phospholipase C beta 3)
- NPM1 (nucleophosmin 1)
- OAT (ornithine aminotransferase)
- EDEM3 (ER degradation enhancing alpha-mannosidase like protein 3)
- GYS1 (glycogen synthase 1)
- COL6A3 (collagen type VI alpha 3 chain)
- CDKN2A (cyclin dependent kinase inhibitor 2A)
- ERBB3 (erb-b2 receptor tyrosine kinase 3)
- MAPKBP1 (mitogen-activated protein kinase binding protein 1)
- NPAS2 (neuronal PAS domain protein 2)
- PRR14 (proline rich 14)
- ZMIZ1 (zinc finger MIZ-type containing 1)
- HAX1 (HCLS1 associated protein X-1)
- CCKBR (cholecystokinin B receptor)
- ATP6V0A1 (ATPase H+ transporting V0 subunit a1)
- ZNF451 (zinc finger protein 451)
- MFNG (MFNG O-fucosylpeptide 3-beta-N-acetylglucosaminyltransferase)
- PAGR1 (PAXIP1 associated glutamate rich protein 1)
- ATP2B3 (ATPase plasma membrane Ca2+ transporting 3)
- PLEKHH3 (pleckstrin homology, MyTH4 and FERM domain containing H3)
- ATXN10 (ataxin 10)
- GRM1 (glutamate metabotropic receptor 1)
- AKR7A2 (aldo-keto reductase family 7 member A2)
- DPT (dermatopontin)
- ASGR1 (asialoglycoprotein receptor 1)
- GYG2 (glycogenin 2)
- ITGA2B (integrin subunit alpha 2b)
- HUNK (hormonally up-regulated Neu-associated kinase)
- PBX1 (PBX homeobox 1)
- BAP1 (BRCA1 associated deubiquitinase 1)
- ZNF329 (zinc finger protein 329)
- DCAF11 (DDB1 and CUL4 associated factor 11)
- CAPN10 (calpain 10)
- TAF6 (TATA-box binding protein associated factor 6)
- BTF3P11 (basic transcription factor 3 pseudogene 11)
- KCNJ12 (potassium inwardly rectifying channel subfamily J member 12)
- OPRPN (opiorphin prepropeptide)
- CCDC59 (coiled-coil domain containing 59)
- CHD8 (chromodomain helicase DNA binding protein 8)
- PMEPA1 (prostate transmembrane protein, androgen induced 1)
- HLA-DRA (major histocompatibility complex, class II, DR alpha)
- CDC45 (cell division cycle 45)
- OGFRL1 (opioid growth factor receptor like 1)
- CRISP1 (cysteine rich secretory protein 1)
- FBLN1 (fibulin 1)
- HUS1 (HUS1 checkpoint clamp component)
- TMEM230 (transmembrane protein 230)
- CDH6 (cadherin 6)
- GRB10 (growth factor receptor bound protein 10)
- EIF2S1 (eukaryotic translation initiation factor 2 subunit alpha)
- TBC1D1 (TBC1 domain family member 1)
- LMX1B (LIM homeobox transcription factor 1 beta)
- COPS8 (COP9 signalosome subunit 8)
- ADCYAP1 (adenylate cyclase activating polypeptide 1)
- ITCH (itchy E3 ubiquitin protein ligase)
- TAFAZZIN (tafazzin, phospholipid-lysophospholipid transacylase)
- AK2 (adenylate kinase 2)
- DYNC1LI1 (dynein cytoplasmic 1 light intermediate chain 1)
- HTR5A (5-hydroxytryptamine receptor 5A)
- GADD45B (growth arrest and DNA damage inducible beta)
- NFKBIA (NFKB inhibitor alpha)
- UGGT1 (UDP-glucose glycoprotein glucosyltransferase 1)
- TUBB6 (tubulin beta 6 class V)
- PRAMEF11 (PRAME family member 11)
- NR4A2 (nuclear receptor subfamily 4 group A member 2)
- CBX3 (chromobox 3)
- BCL7C (BAF chromatin remodeling complex subunit BCL7C)
- NRL (neural retina leucine zipper)
- ENPP1 (ectonucleotide pyrophosphatase/phosphodiesterase 1)
- TAF4 (TATA-box binding protein associated factor 4)
- C2CD2L (C2CD2 like)
- HAVCR1 (hepatitis A virus cellular receptor 1)
- PTPRF (protein tyrosine phosphatase receptor type F)
- NSUN6 (NOP2/Sun RNA methyltransferase 6)

Down-regulated or lower (137):
AAGAB AASDHPPT ACSBG1 ACTL7A ACTN4 AFF1 AGPAT1 AKR1C1 AKT1 AKT3 ALDH6A1 ALMS1 AMACR AMIGO2 AP3D1 AP3S2 APC2 APOBR APOC4 AQP5 ARPP19 ARTN ASAP3 ASGR2 ASMT
ASS1 ATF1 ATP6V0E1 ATRX ATXN7L1 AURKA BBX BCL2L10 BIRC2 BLK BLZF1 BMP7 BPI BRCA2 CACNA1A CACNB1 CALHM2 CAPRIN2 CAPZB CASKIN2 CASP10 CBS CCDC92 CCZ1 CD55
CD6 CD7 CD81 CDKN1A CDKN2D CETN3 CHD3 CHL1 CHN2 CHRNG CLDN7 CLOCK CLTB CMAHP CNPY2 CNTN2 COL10A1 CRB1 CREBBP CYP1A1 DCK DCUN1D4 DHX9 DLX5 DNASE2
DSP DYNC2LI1 E2F4 EHD1 ELK4 EPRS1 ERGIC2 EVA1B FAM215A FAM50A FBXO11 FIS1 GABBR2 GHR GPATCH8 GPD2 GPR161 GRN GTF2A2 GTPBP4 HFE HNRNPH3 IFNA2 INTS15 ITFG2
KIAA0753 KNL1 LAG3 MACF1 MEF2C MTCL1 MYBL2 NCK2 NRIP1 NUP133 NUSAP1 OXCT1 PGGHG PHGDH PIN1 PIP4K2B PPAN PRKAR1B PRR5 RAB21 RFX5 RRN3 RUVBL1 S100A13 SCRN1
SH3BP5 SLC1A4 SLC5A6 SNHG20 STAT5B STXBP2 TATDN2 TMEM258 TOP2A UTP25 VIPAS39 YJU2
